AE-41-GB05_0.1uM
Homo sapiens, Harmonizome dataset NIBR DRUG-seq U2OS MoA Box Gene Expression Profiles

Dose=0.1uM, Ave5638, Known Tryptase inhibitor targeting TPSB2 (Novartis, 9801235)

Link: https://pubchem.ncbi.nlm.nih.gov/compound/9801235
Set type: drug perturbation
Association: gene-drug perturbation associations by differential expression of gene following drug perturbation
Measurement: gene expression by RNA-seq

Increased expression (7):
- MYL6 (myosin light chain 6)
- TRMT112 (tRNA methyltransferase activator subunit 11-2)
- MTHFD1 (methylenetetrahydrofolate dehydrogenase, cyclohydrolase and formyltetrahydrofolate synthetase 1)
- SNRPD2 (small nuclear ribonucleoprotein D2 polypeptide)
- C19orf33 (chromosome 19 open reading frame 33)
- RPS18 (ribosomal protein S18)
- IFT22 (intraflagellar transport 22)

Decreased expression (1):
RPP30
